# CHEK2 knockdown 96h A549

Organism: Homo sapiens
Source: Enrichr library L1000 Kinase and GPCR Perturbations
Set type: genes differentially expressed after knockdown, knockout, mutation or overexpression of the named gene
Resource: https://clue.io/

Up-regulated or higher (300):
AAK1, ACAA2, ADAM18, ADAM30, ADCK2, ADCYAP1R1, ADGRB1, ADRB2, AFF2, AKAP13, ALOX12P2, ALOXE3, ANKRA2, APBA1, APC, AQR, ARHGEF15, ARR3, ASCL3, ASMTL-AS1, ASPM, ATF3, B3GALT1, B3GAT1, B4GALT1,
BAZ2A, BIRC3, BOK, BPY2, BRAF, BTN2A3P, BTNL2, CACNG3, CCDC30, CCDC82, CCR4, CCR8, CDADC1, CDK13, CHRM4, CHRNB3, CHRNE, CLGN, CLTCL1, CNTFR, COL11A2, COQ9, CPTP, CREBBP, CRYBG2,
CSF2, CSNK1E, CST8, DCAKD, DCC, DEPDC5, DIO2, DNAJA4, DNAJC16, DNASE1L2, DOK2, DR1, DRC11, DRD3, DTX3, EDA, EDN2, EEF1G, EFR3B, ELAC2, EMC1, EMX1, EPM2A, EPS15L1, ERN1,
ESR1, ESRRB, EXD3, EXTL1, EYA3, FETUB, FGF23, FJX1, FLJ20712, FLJ42627, FLT3, FOXE3, FOXN1, FZD8, GFRA2, GGTLC2, GHSR, GJB5, GJC2, GNAT1, GNAT2, GNL3LP1, GNRH2, GPATCH4, GPR22,
GPR27, GPR75, GRIA4, GRIN2A, GRM6, GUCA1A, H1-6, H3C8, H4C4, HCG9, HES2, HHLA1, HLA-DOA, HOXA3, HRH2, HS6ST1, HTR2C, HUWE1, IFNA6, IL12RB1, IL36R, IL5RA, IMPG2, INPP5J, IRGQ,
ITPKA, JRK, KCNA2, KCNAB3, KCNB2, KCNJ14, KCNJ9, KCNQ1DN, KDM4A, KIAA1654, KISS1, KPLCE, KRT19P2, KRT37, LATS1, LENEP, LGALS13, LILRP2, LINC01565, LINC01587, LOC100093698, LOC100130331, LOC440792, LPL, LRRC14,
LTF, MAP3K13, MAS1, MATN1, MBD1, MCF2L-AS1, MCM3AP, MEAF6, MED25, MGAT3, MIER2, MMP27, MR1, MRM1, MRPL41, MS4A2, MTNR1A, MTNR1B, MUL1, MUS81, MYLK3, NAA40, NENF, NEU2, NFATC3,
NIPAL3, NPY2R, NUDT7, NXN, OPRK1, OR10H2, OR12D2, OR1F2P, OR2F1, OR2H2, OR3A1, OR7A10, OR7C1, OR7C2, OR7E19P, OXCT2, PACC1, PACRG, PARP11, PCDHGA1, PCNX2, PI4KA, PIGZ, PIK3C3, POLH,
POU6F1, PPARD, PPIP5K1, PRDM11, PRMT8, PROP1, RALYL, RAPGEF4, RARA, RAVER2, RBM34, REXO4, RGS7, RIMS2, RPL35A, RPL7, RPS14, RPS17, RPS28, RPS6KA6, RRH, RSRP1, RXFP3, SCAND2P, SCN2B,
SELL, SEMA3F, SEMA4F, SEMA6A, SH2D3C, SHBG, SIRT4, SLAMF1, SLC10A2, SLC4A5, SLC8A2, SLCO1C1, SNN, SNX29, SP100, SPINK4, SSPN, SSX7, ST3GAL2, ST7L, STX6, TAC3, TACR1, TAF1C, TAF6L,
TBC1D22B, TBC1D2B, TBC1D30, TBCA, TBX2, TCEAL4, TCP10L, TEDAR, TIAM1, TLL2, TMEM212, TMLHE, TMPRSS6, TNP1, TNR, TNS4, TPT1, TRAV8-3, TRHR, TRIM23, TRPM6, TTC22, TUB, TUBGCP4, UBE3A,
ULK4, URB1, USP7, VPS26C, VPS52, VPS53, WSCD2, ZBTB43, ZBTB6, ZFHX2, ZIM2, ZKSCAN5, ZNF134, ZNF154, ZNF225, ZNF235, ZNF3, ZNF335, ZNF391, ZNF550, ZNF586, ZNF614, ZNF771, ZNF79, ZNF835

Down-regulated or lower (300):
CCDC15, MLEC, MRPS16, GATA1, HROB, TADA3, RASSF8, PARL, UTP18, HSPB1, NOL12, PARP12, PTPRA, SLC35C1, FIRRM, THOC5, GAPDH, PSMB6, MRPL24, CCAR2, ENTPD2, HCN2, DDC, H2AZ1, PPP1R14B,
COL4A3, PARD3, SEPTIN11, NCAPG2, LSM4, PKMYT1, SKP2, PSMC3IP, JPT2, RPSA, PITX3, RPL39, PFN1, NUP37, FSHR, CCDC57, FOXB1, CDKN2D, MAP2K2, SZRD1, RAD51, TIMELESS, PPARA, EFCAB11, SIRAL2,
CHAF1B, NIT1, IRGC, TWF2, NF1, SLC18A3, CCDC181, TXNL4B, SH2B3, FTL, FLJ13224, GNG12, ABCB9, OTUD7B, LIMD1, VRK3, BAD, STK11, LSM5, SQSTM1, KPNA2, ENOX2, CDC25B, PUS1, AMELY,
ST3GAL4, KRT83, SLC2A4, NEBL, SAGE1, ADCY10, ANGEL2, CPA2, TSKS, TUBB6, SCML2, LOC400084, LBX1, ORC5, POU3F4, DIABLO, LOC220077, KLHDC2, SCN7A, SRRT, LRRC75B, NUDT13, PTPN1, IFT140, MXD3,
CPAP, NOL10, TLX2, TOMM22, GMPPA, PPAN, SLC9A2, TRMT112, ZNF484, ATP9A, HAX1, ZMYM5, AOX1, RPL13A, NDUFA8, LHX5, GDF15, CDC23, CYB5A, TAF7L, FOXM1, CENPN, NACA2, SPRED2, POLD3,
AMELX, BCO1, PAK4, SYNRG, FRG1, IGH, SIGLEC7, NIPSNAP1, PKN1, TFPI2, PLD1, PRSS23, SLC35F6, FGF8, ASCL2, TCP11L1, ALG3, UQCR10, SHH, EXOC6B, OR7E156P, PMCHL1, PRKAG1, SMG7-AS1, CYP20A1,
HCRT, H3-4, SOX14, ARPP19, GABARAP, MAGEA11, GANAB, ANKRD26, FEN1, INVS, OPRD1, CHEK2, YME1L1, PAX3, S100A6, POLR3F, CHAF1A, ZNF41, MIR622, TONSL, C1orf159, OR3A2, LHPP, NME1, PCBD1,
POU3F2, TRIM31, MBD3, MAP2K5, NOC2L, MGAT5, PNLIP, HMG20B, BTBD2, HDAC3, PDE6A, FASTK, SCAF11, BUB1, ABCB11, F2RL3, SIPA1, NABP2, TNPO3, TTLL3, CNOT9, NFKBIB, CUTC, TBC1D10B, GPR135,
ING2, LDLR, GTSE1, SAA3P, MAP7D3, TNFRSF21, TP53I11, NDUFAF5, AUNIP, MACROH2A1, DAG1, ANXA1, PTPRS, ANXA4, ARHGAP15, FGFR1, CGGBP1, RANGAP1, MRPS31, GLUD1, DEAF1, NF2, ST8SIA2, TIMM10B, THRAP3,
ZNF221, NRP1, CDC25A, UGDH, SBSPON, GPBP1L1, PSAP, MBD2, AGFG1, E2F1, MYO10, PHB2, RNF121, C1orf105, KIF24, BMP3, TMEM97, PRKAA1, C11orf24, TIGD6, CRYGC, ZFP64, SLCO5A1, MCM10, THADA,
G6PD, TINF2, BEST1, H4C13, CYLC1, FAM215A, FBXO21, ARL6IP4, TJP1, MLST8, TYW2, TADA2A, FER1L4, CD44, AKAP4, MNX1, YBX3, BIRC5, EMILIN2, RBMX2, ATP2B3, OAZ1, LPGAT1, ERCC8, MSL2,
MYH15, PRM1, NKX2-8, NIN, CENPI, NPR1, NUDT18, SPATA6, RAD54B, CHRD, TGFBI, CSRP1, C1orf174, VIM, CDC6, CASC3, NUP155, DTYMK, RPS19, RGR, NUP214, CRYBB2P1, DNM1, SIRT6, P2RX2
